Organism: Homo sapiens
Source: Enrichr library LINCS L1000 Chem Pert
Set type: genes differentially expressed after treatment with a drug or compound
Resource: https://clue.io/

Up-regulated or higher (6):
- AKAP9 (A-kinase anchoring protein 9)
- CACNA1I (calcium voltage-gated channel subunit alpha1 I)
- CNPY3 (canopy FGF signaling regulator 3)
- NR0B1 (nuclear receptor subfamily 0 group B member 1)
- NRSN2 (neurensin 2)
- PKP3 (plakophilin 3)

Down-regulated or lower (3):
- DAXX (death domain associated protein)
- IGFBP1 (insulin like growth factor binding protein 1)
- CCHCR1 (coiled-coil alpha-helical rod protein 1)

Set: CPC004 VCAP 24H-cgp 57380-10.0
